Set: Rat femur 10 weeks vs 56 weeks GDS509 aging:266
Species: Rattus norvegicus
Database: Enrichr library Aging Perturbations from GEO
Study: GDS509
Set type: genes differentially expressed between older and younger samples
Resource: http://www.ncbi.nlm.nih.gov/geo/

Up-regulated or higher (384):
Crip2 Capg Tpst2 Rab12 Calm1 Calu Ckb Aco1 Cpq Ctsk Gns Cpe LOC257642 Hadha Atp6v1f Srpx Myh7 LOC100363434 Gdi1 Tpt1 Pdlim3 Fkbp1a Plin2 Aqp1 Fstl1
Sdc3 Myh3 Zfp36 Bgn Plod3 Pmepa1 Pcolce Pdyn Stk10 Slc6a8 Nexn Actg1 Itgb1 Cd200 Gstp1 Eif2b2 Pmp22 Sec61b Fth1 Grb10 Col5a1 Prkar1a Arsb Vmp1 Timp1
Rps26 Klf6 Tmem214 Col12a1 Rps7 S100a4 Xdh LOC100363671 Thbs4 Psmb8 Rpl14 Myadm Unc5b Mmp2 Tmed10 Gpc1 Picalm Nbl1 Anapc5 Plat Ddx3x Svil Gnas Mt3 Nme2
Nfkb1 Rpl18 Eno1 Sod1 Crtap Tspo Ugdh Hdlbp Postn Nucb1 Gabarap Slc35b1 Sigmar1 Fabp4 Dcn Acaa2 C1qtnf6 Akr1a1 Tmsb10 Sdcbp Pfn1 Rpl24 Thrsp Csrp1 Clu
Tnni1 Mmp9 Cd63 Nnt Zfp580 Mprip Mmp3 Errfi1 Ptp4a1 Atp6v1d Plec Lgals3 Dab2 Hsd11b1 Rpl11 Ankrd1 Itga7 Gusb Rpl27 Dcakd Copz2 Gas6 Gnb2 Cd81 S100a10
Sirt2 Litaf Rplp0 Atp6v1c1 Ap2m1 Auh Rpl19 Pdia3 Pea15 Cnn3 Fuca1 Sncg Cfl1 Aspn Cd36 Hbb-b1 Ndrg2 Serpinh1 Nxf1 Slc25a1 mt-Nd5 Col5a2 Nckap1 Tpm4 Grina
Ercc1 Psmd11 Rpl27a LOC100361879 Pam Rpl23a-ps20 Acp5 Myl6b Ralb Serping1 Gaa Hspb1 Crispld2 Rhob Lrrc59 Lamc1 Fyn Mt2 Papss2 Scd Atp5f1d Fat1 Col10a1 Drd3 Mfge8
Rps4x Tagln Cavin3 Tnn Pttg1ip Myl12a Ctss Gng5 Nedd4 Serpine1 Rps15 Rpl5 Emp1 Arl4a Acan Col15a1 Actn2 Cd9 Igf1 Cst3 Rpl26 Ifitm3 Hsd3b7 Ywhab Cox4i2
Tmbim6 Calr Mgst2 Tspan3 Zfand6 Myl6 Ppp2ca Kank2 RT1-Cl Plod2 Sparcl1 Cyb5r1 Txn2 Dad1 Jup Apoe Acta2 Raf1 Id3 Rpl10 Atp6v1a Anxa2 Rab13 Ssr4 Rps19
Arf5 RT1-Da Tgfb3 Dynll1 Timp2 Ubac2 Sfxn3 ZH16 Dnm1 Ctsb Aebp1 Vat1 Rpl12l2 Fmod Bsg Use1 Lpl H19 Hbp1 Morf4l2 Zfp36l1 Lipe Loxl1 Lgals1 Col3a1
Trim54 Flot1 Plpp1 C1r Cav1 Rps2 Pgam1 Cox8a Anxa1 Hspa8 Rps12 Mmp14 Eef1a2 Tep1 Actn4 P4hb Ptgfrn Tpm2 Acta1 Gnai2 Prnp Mgp Tjp1 Rabac1 Cdipt
Rpsa Des Actc1 Scarb1 Ralgds Ece1 Foxn3 Rpl12 C1s Eef1g Prdx2 Fabp6 App Comp Natd1 Clta Arf4 Ppt1 Ptms Slc25a5 Oaz1 Tns3 Rpl28 Lox Rps18
Nupr1 Lmna Rpl18a Gdi2 Tcn2 Ninj1 Map1lc3a Atp6ap1 Sult5a1 Tmem59 Frmd6 Hnrnpc Gpx3 Igfbp6 Psme1 RT1-CE16 Nedd8 Atp5mc2 Ppp2r1a Arpc1b Tuba1a Bad Eif4g2 HNRNPA3-PS1 Rpl13a
Eef2 Paics Rps27l Ptov1 Gal Slc29a1 Mif Ahnak Nrp1 Fn1 Alpl Lamb2 P4ha1 F2r Cfd Arf1 Tsc22d1 Dmbt1 Cd59b Mycbp2 Tomm20 Ctsl Fos Fabp5 Cstb
Cyb5r3 Ywhag Usp19 Grn Fcgrt Ctsd Rpl35 Vim Mmp13 Anxa5 Atp6v0c Tmem47 Tomm6 Fgfr1 Serpine2 Ftl1 Tmsb4x Col2a1 Rpl10a Tmem255b Pdlim1 Itpr3 Plod1 Pdap1 Eif3d
Elob Tecr Slc4a2 Kiaa0040 Itm2b Myl9 Ctbp1 Cdo1 C4b

Down-regulated or lower (216):
Uqcrfs1, Rps9, Ndufa9, Dhfr, Cox4i1, Rab10, Ubb, Nup210, Ywhah, Pvalb, Akap12, Srgn, Rps23, Eno3, Stmn1, Crp, Col1a1, Ca2, Atp5mc1, mt-Nd4, Ndufa8, Mgst3, Pkm, Tuba4a, Gapdh,
Pla2g2a, Septin5, Atp2a3, Fau, Hnrnpk, Mcpt8l2, H2az1, RT1-T24-4, Ndufb6, Rps3, Cma1, Tf, Pf4, Pcna, Cyc1, Dut, Ndufs6, mt-Co2, Pomp, Aldoa, Slc25a3, Mcpt1, S100a8, Ldha, Myl1,
Slc25a4, Ndufb4, Map4k1, Ppp1r1a, Adissp, Ca3, Ndufa5, Alas2, Arpc5l, Lyz2, Psap, Ceacam4, Rpl7a, Atp2a1, S100a9, Cox7a2, Pfkm, Lgals9, Rack1, Ppia, Rpl17, Tpm1, Mcm6, Tufm, Myl11,
Hp, Cox8b, Mrfap1, Tnnt3, Tnni2, Np4, Prg2, Hck, Pik3cd, RGD1564318, Rps21, Naca, Myh2, mt-Nd2, Gda, Hspb6, Rpl4, LOC100362110, Hnrnpf, mt-Co1, Psmd2, Serinc1, Myh1, Rsad2, Ddx39a,
Iglc1, Rplp2, Rps27a, Tpi1, Erp29, Lcn2, Ybx1, Rps16, mt-Cytb, Hnrnpu, Cox5b, Rps15a, Rps11, Rpl3l, Rps29, Rpl22, Ubc, Pttg1, Cycs, Myh4, Rpl31, Idh2, Ndufb5, Hmgb2, Atp5pd,
Flot2, Mpc1, Cd72, Asb2, Ndufb9, Rpl32l3, Rps8, RT1-Db1, Npm1, Hbbl1, RGD1562409, Pygm, Top2a, Defa5, Stk38, Mdh1, Tuba1b, Btg1, LOC100361259, Myl2, mt-Co3, Atp5pb, LOC499355, LOC100366233, Rps14,
Rps24l7, Cox7b, Ndufb3, Igh-6, Spp1, H2az2, Cox6a2, Cox6b1, Unc119, LOC501503, Col1a2, Cd24, Hsp90aa1, LOC366772, Pabpc4, Tap1, LOC361942, Rps3a, Ndufv2, H2AFX, Hspd1, Rpl19l4, RT1-A2, Rpl39, LOC683399,
Rpl9, Cox5a, Ndufb8, Hmgb2l2, Ckmt2, HBA1, Rps10, Cryab, Nrgn, Ptma, Coro1a, Cd79b, mt-Nd1, Pgam2, Snrnp70, Padi4, Rpl36, Ldhb, Hba-a3, Ratnp-3b, Bnip3l, Lypd8l1, Mcpt8l3, Actb, Ndufb2,
Tcap, Ctdsp1, Tuba1c, Bst1, Snrpd2, Cd37, Acadm, Gpx1, Cnbp, Hmbs, Hbb-b1, Uqcrc2, Ckm, Bglap, Dkc1, Tnnc2
